Gene list: CPC005 HT29 24H-BRD-K31342827-10.0
Species: Homo sapiens
Database: Enrichr library LINCS L1000 Chem Pert
Set type: genes differentially expressed after treatment with a drug or compound
Resource: https://clue.io/

Up-regulated or higher (99):
DBI, BBLN, GNAI2, JPT2, POP4, TRAP1, CDKN2A, CBX3, POU3F2, TGFB2, BCL2L13, IPO4, P4HA2, FOXC2, GCLC, KCNS3, CYP2D6, CACNA1D, HUS1, PSMB10, PTMA, GRM8, C2orf68, C2orf72, KAZALD1,
DSTNP2, ANKRD36BP2, KCNJ12, NCOA3, FICD, HEXIM1, ASCL1, CCDC144A, CIZ1, NOTCH1, EDA, TMEM156, PYY, CDK4, KAT8, ASCC3, DRD2, TMEM230, PRDM2, EFR3B, DDX4, MVP, CCL25, CLTA, CLCN4,
NALF2, MLLT11, CCDC6, ACAA2, COPZ1, SOX4, DICER1, NR0B2, ABI2, DCAF11, APOE, ADH5, GUCY1B1, CELSR3, CDC45, FFAR2, COCH, ABI3BP, SLC38A7, EPN2, RPL31, ZNF512B, SPTAN1, ATP11B, CALU,
PLXNB2, ANP32E, ANKRD49, HOXB9, XRCC4, AJAP1, CA5BP1, CHRD, ADAMTS7, PROM1, GUCY1B2, NR0B1, CDHR1, DUSP26, MAP2K5, PHGDH, ELK1, ALPK1, ASMTL, FBRS, BNIP3, ATP2B2, TRMT5, PLS1

Down-regulated or lower (88):
- CHKB (choline kinase beta)
- ARHGAP33 (Rho GTPase activating protein 33)
- BAZ2A (bromodomain adjacent to zinc finger domain 2A)
- TXNL4B (thioredoxin like 4B)
- CDK10 (cyclin dependent kinase 10)
- HBB (hemoglobin subunit beta)
- APEH (acylaminoacyl-peptide hydrolase)
- EPB41L1 (erythrocyte membrane protein band 4.1 like 1)
- ACHE (acetylcholinesterase (Yt blood group))
- ADAM12 (ADAM metallopeptidase domain 12)
- ZNF821 (zinc finger protein 821)
- COQ8A (coenzyme Q8A)
- CHRNA5 (cholinergic receptor nicotinic alpha 5 subunit)
- FASTKD5 (FASTK mitochondrial RNA regulator 5)
- CTRB2 (chymotrypsinogen B2)
- SMNDC1 (survival motor neuron domain containing 1)
- FMO5 (flavin containing dimethylaniline monoxygenase 5)
- GRAMD4 (GRAM domain containing 4)
- NOP14-AS1 (NOP14 antisense RNA 1)
- BLCAP (BLCAP apoptosis inducing factor)
- ABCA1 (ATP binding cassette subfamily A member 1)
- HSPA1A (heat shock protein family A (Hsp70) member 1A)
- TARBP1 (tRNA guanosine 2 -O-methyltransferase TARBP1)
- ADRA1A (adrenoceptor alpha 1A)
- JPT2 (Jupiter microtubule associated homolog 2)
- PRR15L (proline rich 15 like)
- AKR7A3 (aldo-keto reductase family 7 member A3)
- ACADL (acyl-CoA dehydrogenase long chain)
- CNOT3 (CCR4-NOT transcription complex subunit 3)
- ITSN1 (intersectin 1)
- ACSBG1 (acyl-CoA synthetase bubblegum family member 1)
- EBLN2 (endogenous Bornavirus like nucleoprotein 2)
- FKBP1A (FKBP prolyl isomerase 1A)
- CNOT8 (CCR4-NOT transcription complex subunit 8)
- FGA (fibrinogen alpha chain)
- CXCL13 (C-X-C motif chemokine ligand 13)
- ATP6V1D (ATPase H+ transporting V1 subunit D)
- AKR1C1 (aldo-keto reductase family 1 member C1)
- ALOX5AP (arachidonate 5-lipoxygenase activating protein)
- CRYZ (crystallin zeta)
- ASMT (acetylserotonin O-methyltransferase)
- HES1 (hes family bHLH transcription factor 1)
- ASAP3 (ArfGAP with SH3 domain, ankyrin repeat and PH domain 3)
- ICAM3 (intercellular adhesion molecule 3)
- ADGRE3 (adhesion G protein-coupled receptor E3)
- EIF2B3 (eukaryotic translation initiation factor 2B subunit gamma)
- CD27 (CD27 molecule)
- CASP10 (caspase 10)
- KNG1 (kininogen 1)
- ECEL1 (endothelin converting enzyme like 1)
- ZNF83 (zinc finger protein 83)
- MYO1F (myosin IF)
- AURKA (aurora kinase A)
- ARHGAP25 (Rho GTPase activating protein 25)
- NRAS (NRAS proto-oncogene, GTPase)
- ADK (adenosine kinase)
- TM4SF1 (transmembrane 4 L six family member 1)
- PPP2R5D (protein phosphatase 2 regulatory subunit B'delta)
- BEX4 (brain expressed X-linked 4)
- ASMTL (acetylserotonin O-methyltransferase like)
- MFNG (MFNG O-fucosylpeptide 3-beta-N-acetylglucosaminyltransferase)
- AGK (acylglycerol kinase)
- NUP133 (nucleoporin 133)
- ACRV1 (acrosomal vesicle protein 1)
- PIP4K2B (phosphatidylinositol-5-phosphate 4-kinase type 2 beta)
- DTNA (dystrobrevin alpha)
- GPRC5B (G protein-coupled receptor class C group 5 member B)
- TNIP1 (TNFAIP3 interacting protein 1)
- CETN3 (centrin 3)
- GJD2 (gap junction protein delta 2)
- NPRL2 (NPR2 like, GATOR1 complex subunit)
- REEP4 (receptor accessory protein 4)
- ATXN7L1 (ataxin 7 like 1)
- OR10J1 (olfactory receptor family 10 subfamily J member 1)
- INPP1 (inositol polyphosphate-1-phosphatase)
- CD6 (CD6 molecule)
- ZNF862 (zinc finger protein 862)
- IFI44L (interferon induced protein 44 like)
- HAVCR1 (hepatitis A virus cellular receptor 1)
- NPHP4 (nephrocystin 4)
- ATP2A3 (ATPase sarcoplasmic/endoplasmic reticulum Ca2+ transporting 3)
- SOX11 (SRY-box transcription factor 11)
- BCAR3 (BCAR3 adaptor protein, NSP family member)
- IFNA2 (interferon alpha 2)
- MACF1 (microtubule actin crosslinking factor 1)
- ARID1A (AT-rich interaction domain 1A)
- CEP57 (centrosomal protein 57)
- HEMK1 (HemK methyltransferase 1, mitochondrial release factors N(5)-glutamine)
